Organism: Mus musculus
Source: Enrichr library HDSigDB Mouse 2021
Set type: gene signatures collected for Huntington's disease research
Resource: https://www.hdinhd.org/

Genes (83):
- Adgrb1 (adhesion G protein-coupled receptor B1)
- Alg12 (ALG12 alpha-1,6-mannosyltransferase)
- Apex1 (apurinic/apyrimidinic endonuclease 1)
- Arg2 (arginase type II)
- Asah1 (N-acylsphingosine amidohydrolase 1)
- Bmerb1 (bMERB domain containing 1)
- Borcs7 (BLOC-1 related complex subunit 7)
- Brms1l (breast cancer metastasis-suppressor 1-like)
- Cdc50a (cell division cycle 50 P4-ATPase accessory subunit A)
- Celf1 (CUGBP, Elav-like family member 1)
- Cep192 (centrosomal protein 192)
- Chsy3 (chondroitin sulfate synthase 3)
- Col11a1 (collagen, type XI, alpha 1)
- Coq9 (coenzyme Q9)
- Cul9 (cullin 9)
- Dnm1 (dynamin 1)
- Ect2 (epithelial cell transforming 2)
- Eif2ak3 (eukaryotic translation initiation factor 2 alpha kinase 3)
- Elmo1 (engulfment and cell motility 1)
- Elp1 (elongator complex protein 1)
- Eola1 (endothelium and lymphocyte associated ASCH domain 1)
- Ermap (erythroblast membrane-associated protein)
- Fbxl4 (F-box and leucine-rich repeat protein 4)
- Ggt7 (gamma-glutamyltransferase 7)
- Gpm6a (glycoprotein m6a)
- Inava (innate immunity activator)
- Incenp (inner centromere protein)
- Itgb8 (integrin beta 8)
- Kank2 (KN motif and ankyrin repeat domains 2)
- Kcnd3 (potassium voltage-gated channel, Shal-related family, member 3)
- Kcnn3 (potassium intermediate/small conductance calcium-activated channel, subfamily N, member 3)
- Man2c1 (mannosidase, alpha, class 2C, member 1)
- Map3k4 (mitogen-activated protein kinase kinase kinase 4)
- Mib1 (MIB E3 ubiquitin protein ligase 1)
- Mrps35 (mitochondrial ribosomal protein S35)
- Mx2 (MX dynamin-like GTPase 2)
- Ndfip1 (Nedd4 family interacting protein 1)
- Neat1 (nuclear paraspeckle assembly transcript 1 (non-protein coding))
- Npnt (nephronectin)
- Nppb (natriuretic peptide type B)
- Nr1d2 (nuclear receptor subfamily 1, group D, member 2)
- Otud6b (OTU domain containing 6B)
- Pam (peptidylglycine alpha-amidating monooxygenase)
- Pja2 (praja ring finger ubiquitin ligase 2)
- Polr2a (polymerase (RNA) II (DNA directed) polypeptide A)
- Pou6f2 (POU domain, class 6, transcription factor 2)
- Prkacb (protein kinase, cAMP dependent, catalytic, beta)
- Prkcg (protein kinase C, gamma)
- Prr22 (proline rich 22)
- Pth2 (parathyroid hormone 2)
- Ptk2b (PTK2 protein tyrosine kinase 2 beta)
- Rab3c (RAB3C, member RAS oncogene family)
- Rack1 (receptor for activated C kinase 1)
- Rap1b (RAS related protein 1b)
- Rarb (retinoic acid receptor, beta)
- Reep5 (receptor accessory protein 5)
- Rell2 (RELT-like 2)
- Rgs7 (regulator of G protein signaling 7)
- Rnf14 (ring finger protein 14)
- Rnf152 (ring finger protein 152)
- Rpl31 (ribosomal protein L31)
- Rybp (RING1 and YY1 binding protein)
- Serpinb9h (serine (or cysteine) peptidase inhibitor, clade B, member 9h)
- Slc25a18 (solute carrier family 25 (mitochondrial carrier), member 18)
- Slc38a2 (solute carrier family 38, member 2)
- Slc7a2 (solute carrier family 7 (cationic amino acid transporter, y+ system), member 2)
- Slc9a9 (solute carrier family 9 (sodium/hydrogen exchanger), member 9)
- Slc9b2 (solute carrier family 9, subfamily B (NHA2, cation proton antiporter 2), member 2)
- Sppl2a (signal peptide peptidase like 2A)
- Tet3 (tet methylcytosine dioxygenase 3)
- Thap12 (THAP domain containing 12)
- Thoc2l (THO complex subunit 2-like)
- Tm9sf2 (transmembrane 9 superfamily member 2)
- Tmem209 (transmembrane protein 209)
- Tmem74 (transmembrane protein 74)
- Trmt2a (TRM2 tRNA methyltransferase 2A)
- Unc5a (unc-5 netrin receptor A)
- Utp14a (UTP14A small subunit processome component)
- Ybx1 (Y box protein 1)
- Zc3h6 (zinc finger CCCH type containing 6)
- Zfand1 (zinc finger, AN1-type domain 1)
- Zfand5 (zinc finger, AN1-type domain 5)
- Zscan25 (zinc finger and SCAN domain containing 25)

Set: Mbnl2 Binding Sites In Frontal Lobe From Myotonic Dystrophy 1 Patients Vs Healthy Controls GSE68890
Study: GSE68890
